CPC014 VCAP 24H-r3904-10.0
Homo sapiens, Enrichr library LINCS L1000 Chem Pert

Set type: genes differentially expressed after treatment with a drug or compound
Resource: https://clue.io/

Up-regulated or higher (36):
ACTL7B, ACTL8, ADAMTS8, AKT1, ALDH3A1, ARID5B, ATP5MJ, ATP6V0B, ATP6V0E1, C11orf71, CACNA1H, CACNA1I, CCDC59, CD7, CD8B, CDKN2D, CHD8, CLOCK, CYTH1, DAXX, EPB41L2, IKBKB, KYAT3, NNT, NPR2,
NR0B1, NR0B2, PRCP, PRR5, PTK2B, QKI, RENBP, SNHG20, STXBP1, WASHC3, XBP1

Down-regulated or lower (39):
YWHAH-AS1 DNPH1 ECPAS DSG2 CDC45 KNOP1 GPER1 CTTN PVR NR2E3 GUCY1A2 ARL1 CBFA2T2 CALR OXCT1 NOTCH1 SNCA KIAA0319L KIFBP DNAJC9 CACYBP KATNA1 AGGF1 P4HA2 LAGE3
ARL3 BATF CRYBB1 BCKDHB ANAPC5 CLTA GZMH GABBR2 CNOT4 CENPC CLTCL1 ODR4 IL22RA1 ADK
